# Kap1 Skeletal muscle Knockdown GSE62659

Organism: Mus musculus
Source: Enrichr library RNA-Seq Disease Gene and Drug Signatures from GEO
Set type: genes differentially expressed between conditions of a GEO RNA-seq study
Resource: http://www.ncbi.nlm.nih.gov/geo/

Up-regulated or higher (497):
Ctnnd1, Arhgef17, Bin1, Plod1, Sh3pxd2b, Pdgfrl, Lrrc75b, Cnn2, Adamts5, Slc7a5, Midn, Crlf1, Morc3, Col4a5, Anxa6, Marcks, Trim24, Calcoco1, Ikbkg, Rgs4, Erlin2, Rpn1, Ankrd1, Cul7, Rpsa-ps10,
Rpl34-ps1, Rps7-ps3, Limd2, Col6a2, Jdp2, Slc38a1, Adamtsl3, Mpp2, Rrbp1, Nphs1, Igf2, Slc29a1, Mcam, Cdon, Ctxn1, Hdac7, Enah, Ugp2, Ly6a, Ptprs, Serpinf1, Atp5f1d, Rpl3, Tcaf1, Cst3,
Itm2b, Dctn1, Rps3a3, Serpine1, Rpl18a, Irs1, Tet3, Ssr2, Kcnf1, Fat1, Sulf2, Synpo2, Sparc, Noct, Slc3a2, Amot, Islr, Rusc2, Trib3, Ptk7, Rpl10, Prkcsh, Hspg2, Nme2, Sel1l,
Rpl35, Fbln1, Ccn2, Tmem119, Ecm1, Adgrl1, Marcksl1, Rpl31, Tmbim6, Tpm2, Rps16, Arhgap29, Ahcyl1, Gnas, Vdr, Mindy3, Zfp773, Mmp14, Rpl28, Tmem109, Psap, Rps12-ps3, Dynlt1b, Rps6-ps4, Adamts1,
Gm10259, Cbr2, Mtch1, Akr1a1, Igfbp7, Erfe, Sardh, Ccng1, Scd2, Lgmn, Rps27a-ps3, Zc2hc1a, Sem1, Plxnd1, GM10040, Fads3, Gsta4, Erbin, Gpc1, Clcn5, Gaa, Laptm4a, Serinc3, Ankrd52, Mfge8,
Abcg2, Nopchap1, Eif4ebp1, 9530068E07Rik, Anapc13, Abcc5, Galnt10, Clstn1, Tkt, Rhob, Fibin, Cd151, Tm2d2, Synpo, Actg2, P3h1, Gm10288, Npr3, Tgfb3, Ier3, Specc1l, Plcb4, Cnn3, Ctsz, Plxnb2,
Bgn, Fat4, Rcn1, Rpl41, Ccn4, Lgr4, Gchfr, Fam91a1, Ifitm3, Lasp1, Itga5, Tagln, App, Serpine2, Rpl15, Lima1, Txndc5, Csnk1d, Amotl2, R3hcc1, Zwint, Lynx1, mt-Atp6, Efemp2, Plod3,
Pdia3, Cited2, Calm2, Agrn, Gprin3, Rpl23, Atp2b4, Atp5mc2, Cdkn1a, Csnk1e, Mest, Unc5b, Rpl18, Csrp2, Ostf1, Tspan9, Actg1, Snn, Ftl1, Ppp1r9b, Rps20, Abhd4, Setdb1, Ddost, Fhl1,
RP23-179K7, Fblim1, Trpm4, Trim35, Kremen1, Cox6a1, Svil, Nedd4, Atp6v0c, Btg2, Itm2c, Gapdh, Jcad, Adgrg6, Txnip, Smad3, Aldh2, Col12a1, Lims1, Bsg, Pex19, Fbxo32, Gvin2, Flnc, Gstm1,
Gnai2, Rps27, Rbms2, 2900026A02Rik, Rpl30-ps10, Adam19, Cyp1b1, Ksr1, Col1a2, Slc1a4, E030030I06Rik, Tmtc4, Itgb1, Tuba1a, Fam234a, Angptl2, Col5a2, Aldh1a3, Adam15, Tle5, Fn1, Disp1, Col5a1, Tmsb10, Arhgef7,
Csrp1, Dynlrb1, Emilin1, Mid1, Ogn, Ncor2, Rnaset2b, Col4a2, Cd34, Ccn3, Rps26, Lrp10, Fhl2, C1s1, Palld, Notch3, Tnc, RP24-560O24, Mtss2, Calr, Arhgef19, Ttyh3, Gm29216, Scpep1, Col3a1,
Thbs1, Oaz1, Serpinh1, Tmem64, Lmod1, Stat3, GM11518, Lars2, Adgre5, Aplp2, Capns1, Igf2r, Ckap4, Serf2, Sec61g, Or2y7, Qsox1, AC149090, Trp53inp2, Mrtfa, Itga3, Reep5, Pbxip1, Cd209c, Pdia6,
Fbn1, Usp22, Dbn1, St3gal5, Col4a1, Wasf2, Ubb, Myl6, Fau, Aebp1, Tm4sf1, Stmn1, Sod1, Chd3, Gm8113, Col16a1, Ech1, Sesn1, Esyt1, C1qtnf6, Fbln5, Ddr1, Rpl13a, Rps17, Ephx1,
Efnb1, Sdc2, Coxfa4, Cox8a, Calu, Abl1, Pdlim7, Tgfb1i1, Fech, Ndrg1, Cdc42ep1, Dennd5a, Ywhaq, Ppic, Anxa5, Postn, Fermt2, Cyb5r3, Rhoc, Rpl29, Me1, Ptms, Myl12a, Bmp1, Kdm6b,
Ephb6, Rpn2, Loxl1, Gm28661, S100a11, Sfrp2, Tmem132a, Colec12, Ctsd, Mmp2, Col6a1, Sulf1, Gadd45g, Gsn, Acta2, Adam23, Prdx1, GM9864, Creg1, Zyx, Id3, Des, Fkbp10, Oxr1, Svep1,
Vasp, Emp2, Megf8, Slc12a7, Tubb2b, Tspan17, Loxl2, 5031439G07Rik, Gna11, Pwwp3b, Klhdc3, Pcdhga8, Rab3gap1, C1qtnf1, Fstl1, Naalad2, Rps2, Cnksr3, Bmp4, Adam22, Rps14, Sp3, Prepl, Iffo2, Wdr6,
Cnn1, Ncam1, Rcn3, Gm8355, Myl9, Tmed10, Ifitm2, Tspan14, Pdzrn3, Basp1, Pxdn, Phldb2, Ak1, Ptx3, Hmox1, Sh3bp4, Fkbp9, Pdk4, Cbr3, Gstp1, Aspn, Csf1, Ajuba, Cdk18, Lgals9,
Peg10, Maged1, Apol10b, Dennd2b, Lurap1l, Glipr2, F3, Saraf, Tax1bp3, Slc38a6, Adamts2, Col1a1, Cotl1, Ldb1, Lamb2, Lsp1, S1pr1, Glis3, Pdlim5, Cd81, Ttc39b, Map1b, Prkcd, Jak1, Gabarap,
Msrb3, Baz2a, Sqstm1, Ctdsp2, Rack1, Prr13, Rps18-ps5, Setd7, Sema3d, Ppib, Rpl37a, H2ax, Rps5, Uba52, Pdlim4, Ethe1, Ilk, Cemip2, Enc1, Tubb2a, Anxa3, Atf5, P4ha2, Drap1, Pdlim1,
Samhd1, Myadm, Pfn1, Rbfox2, Rnd3, Adgra3, Rtn4, Eef2, Ccn1, Nucb1, Apbb1ip, Cald1, Bicc1, Nuak1, Sdc1, Cox7a2l, Nid2, Siglecg, Sox4, Lpl, Pgrmc1, Tmem59

Down-regulated or lower (498):
Mprip, Specc1, Tars1, Tuba4a, Rai14, Rasa1, Idi1, Pacsin2, Cbx5, Eif4b, Mob1a, Anp32b, Aldoa, Nolc1, Emp1, Mmd, Srsf3, mt-Nd4l, Ghr, Eif1a, H1f0, Sfpq, Cad, Bzw1, Ldlrad3,
Pitrm1, Atp6-ps, Hmgb2, Top2a, Hsp90ab1, Eno1, Rpl39, Smc1a, Ddb1, Efnb2, Col18a1, mt-Nd1, Cops2, Hspa8, Ywhaz, Rps26-ps1, Rbm3, Cdk4, Map4k4, Pgk1, Srsf2, Cd47, Cbx3, Gm10175, Smoc2,
Cd9, Rps2-ps10, Nop58, Igfbp5, Vps35, Sptbn1, Smc4, Tpt1-ps3, Gm9794, Capn2, Esd, Vat1, Tagln2, Errfi1, Gm5537, Ssrp1, Nucleolin, Anxa1, Anln, Rps24, Rpa1, Lrrfip1, Abce1, Kif23, Fam120a,
Slc25a5, Myof, Cdv3, Gja1, Rarg, Rps6, Ybx3, Cct3, Rpl6, Ntn1, Ptbp1, Ipo7, Col6a3, Fasn, Rad21, Tpm3, Fmr1, Cd63, Gpx8, Hmga1, Dhx9, Epb41l1, Csde1, Hnrnpm, Ybx1,
Ass1, Nipbl, Ptp4a2, Gdi2, Nucks1, Lin7c, S100a10, Ctnnb1, GM20390, Msn, Tcp1, Hgf, Canx, Cap1, Aspm, Gm13394, Hnrnpc, Tpt1, Prrc2c, Cast, Dst, Wnk1, Hdgf, Purb, Rpsa,
Spp1, Rps15a, Ank, Hspa4l, Cdc25b, Hspa5, Nrp2, Prl2c2, Cip2a, Xpo1, Mybbp1a, Rpl31-ps8, mt-Nd6, Gm5641, Eml1, Ddx3x, Caprin1, Tns3, Eif4a-ps4, Nfic, Anxa2, Rpl7a, Slk, Eif4a1, Rad23b,
Rps27rt, Nfat5, Usp9x, Psmd1, Syt13, Fkbp4, Ckap5, Kif20b, Pam, Thrap3, Fth1, Dynap, Hdlbp, Prrc2a, Pcna, Iars1, Psmc6, Ctsb, Dap, Gm4735, Eif3a, Hnrnpu, Iqgap1, Tpr, Timp2,
Rps6ka4, Adcy7, Ahnak2, Rpl30, Gm4366, Snu13, Lamc1, Hnrnpk, Supt16, Niban2, Rps16-ps2, Glud1, Ccna2, Hspd1, Cxcl12, Ermp1, Cltc, Hmgcs1, Hnrnpf, Ccl2, Zcchc24, Cenpf, Rps8, Arhgap22, Txn2,
Nras, Lgals1, Calm1, Ube2d3, Ranbp2, Nap1l1, Snrnp200, Tcof1, Pcdh19, Gm7293, Ugcg, Tnpo1, Axl, Eno3, Cacybp, Myh9, Dlg5, Tns2, mt-Nd3, G3bp1, Prune2, mt-Co2, Dync1h1, Qki, mt-Nd5,
Prpf8, Hspe1, Bmi1, Rpl4, Anp32e, Etf1, Cyp51, mt-Nd2, Chd4, Fgfr1, Srrm2, Hmga2, Lrp1, Cenpb, Ubc, Pcbp1, Uba52rt, Larp4, mt-Co3, Eif1, mt-Co1, Ahcyl, Ppp1r14b, Rplp0, Dnajc13,
Vars1, Nckap1, Aqp1, Plp2, Snx5, Cavin1, mt-Cytb, Stmn2, Tpi1, Man2a1, Pgam1, Actb, Sf3b1, Nop56, Slc38a2, Pkm, Ppid, Ppia, Pcdh7, Dpy19l1, Ubap2l, Pa2g4, Ptgs1, Racgap1, Atic,
Rpl10-ps3, Plk2, Ldha, Cct5, Washc5, Sec61a1, Mtap, Ppfibp1, Eno1b, Bub1b, Cenpe, Ccnb1, Tuba1c, Ect2, Srsf6, Slc44a1, Ltbp2, Prkg2, Vim, Macf1, Ccl7, Ywhae, Hnrnpa3, Kpnb1, H2az1,
Mki67, Serpinb6a, Npc2, Pcolce, Ncapd2, Slc16a1, Nup160, Deptor, Huwe1, Gm6863, Fus, Pcbp2, Cct2, Neo1, Cct7, Mtpn, Rac1, Rps4x, Serbp1, Hmmr, Megf10, Hnrnpa2b1, Ptges3, Tpx2, St13,
Tomm70a, Hnrnpa1, Psip1, Kif20a, Capg, Rsl1d1, Eps8, Snx9, Nsun2, Sorcs2, Eif4e, Rpl7, Mrfap1, Ptma, Ssr1, Kif11, Rpl23a, Smarca5, Rpl32, Nasp, Ncapg, Syncrip, Ctsl, Pls3, Gnl3,
Ftsj3, Slc30a4, Eif4g2, Pcm1, Hnrnpd, Eif5b, Hsp90b1, Eprs1, Akr1b1, S100a4, Crk, Ddx21, Mtdh, Nup205, Hmgb1, mt-Nd4, Utp20, Gas1, Tnfaip2, Pcdhgc3, Rps7, Igfbp6, Hnrnpab, Eif5a, Pabpc4,
Espl1, Ran, Cnbp, Prc1, Baz1b, Cct4, Naa50, Tuba1b, Dhcr24, Rpl14-ps1, Eif3b, Eif5, Kpna2rt, Ktn1, Ctnna1, Scaf11, Arf1, Hmga1b, Rpl15-ps6, Myo5a, Ext1, Met, Tardbp, Tnks2, Epn2,
Smc3, Rpl34, Sema5a, Plec, Anapc1, Myo10, Srsf1, Rpl3-ps1, Rpl27-ps3, Rps12, Ugdh, H3f3b, Trim28, Zfp106, Usp34, Hcfc1, Tubb5, Gm15500, Gm15387, Atp2b1, Aqp5, Sema3e, C1qbp, Actn4, Gm10275,
Polr2a, Hsph1, Dek, Hspa9, Vcp, Cse1l, Mcm6, Eif2s3x, Dpysl3, Naa15, Nab2, Scd1, Tubb4b, Gm10123, Plaa, Lgals3, Rps25, B230219D22Rik, Lmna, Gm10053, Ubr5, Rps3a2, Tfrc, Mdh1, Pabpc1,
Cfl1, Mcm7, Npm1, Flnb, Diaph3, Gm4332, Ltbp1, Actr2, Ets2, Inf2, Phgdh, Ddx5, Itga7, Rangap1, Eif4g1, Cav1, Atp5f1a, Set, Strap, Gm15459, Ipo5, Polr2m, Cct8, Asap1, Smc2,
Rps23, Stip1, Rpl9, Eif2s2, Rrm1, Nes, Atad2, Gm7336, Hsp90aa1, Atp2a2, Grem1, Rrm2, Cdc20, Eef1d, Amotl1, Gpi1, Lox, Hspa4, S100a6, Ahnak, Ube2i, Eef1a1, Dock7

Study: GSE62659
